Gene list: CPC006 RKO 6H-verapamil hydrochloride-10.0
Species: Homo sapiens
Database: Enrichr library LINCS L1000 Chem Pert
Set type: genes differentially expressed after treatment with a drug or compound
Resource: https://clue.io/

Up-regulated or higher (111):
CRCT1, SCYL3, OPRPN, KRT31, IGHM, PYGL, APBB2, WASHC3, GNL2, CRAT, PPP1R7, PPIA, NOX4, NRF1, IFNW1, ADK, ADRB2, GOLGA2, TAPBPL, ATP2B1, ENPP1, AIF1, RAB11FIP2, XK, FNDC3A,
ALMS1, ICAM2, H2BC8, ITGA8, PEBP1, COMMD4, TICAM1, NQO2, TM4SF1, CD80, MTCL1, GJB3, ALOX5AP, COL4A3, PPIE, KDM5B, HSPG2, AMPD1, COX7C, LETM1, BCAR3, KDM4A, IL17RC, NPY, LMF2,
TEX10, COCH, DTNA, HNRNPA3, LILRB3, PPFIBP2, EYA2, IDH2, POU4F3, AKAP13, COX7B, CLCNKB, IBTK, CTBP2, ALDH1L1, HUNK, LAS1L, BMP3, WDR7, INPP5D, IFNA14, ASAP2, P2RY14, ZNF83, FAM193B,
ZNF132, ZNF821, NRXN2, PSMD10, CTSE, SYNRG, PLK1, P2RY2, HUS1, RBCK1, NPR2, HBB, COX7A2, TBX10, FERMT2, IDH3A, HAX1, BLTP2, HAVCR1, L1CAM, UBR7, AMPD2, AOX1, TBC1D1, MELK,
WSB1, BMP15, IL13RA1, RADX, INPP4A, DIMT1, HTR5A, DTX2, POU4F2, DR1, PUS7L

Down-regulated or lower (51):
- AGRN (agrin)
- AGTR1 (angiotensin II receptor type 1)
- AGTR2 (angiotensin II receptor type 2)
- AHNAK (AHNAK nucleoprotein)
- AKR1C1 (aldo-keto reductase family 1 member C1)
- AMZ2 (archaelysin family metallopeptidase 2)
- APOC4 (apolipoprotein C4)
- ARHGAP15 (Rho GTPase activating protein 15)
- ARMC9 (armadillo repeat containing 9)
- ASGR2 (asialoglycoprotein receptor 2)
- ASH1L (ASH1 like histone lysine methyltransferase)
- BCL7A (BAF chromatin remodeling complex subunit BCL7A)
- BLK (BLK proto-oncogene, Src family tyrosine kinase)
- BRCA2 (BRCA2 DNA repair associated)
- BTC (betacellulin)
- C6orf62 (chromosome 6 open reading frame 62)
- CALCB (calcitonin related polypeptide beta)
- CDKN1A (cyclin dependent kinase inhibitor 1A)
- CEP83 (centrosomal protein 83)
- CIB2 (calcium and integrin binding family member 2)
- COL8A1 (collagen type VIII alpha 1 chain)
- DEPDC5 (DEP domain containing 5, GATOR1 subcomplex subunit)
- DHRS2 (dehydrogenase/reductase 2)
- DNAJC4 (DnaJ heat shock protein family (Hsp40) member C4)
- DOCK2 (dedicator of cytokinesis 2)
- DSG2 (desmoglein 2)
- EIF4E2 (eukaryotic translation initiation factor 4E family member 2)
- ESR1 (estrogen receptor 1)
- ESRRA (estrogen related receptor alpha)
- EVA1B (eva-1 homolog B)
- FAM120A (family with sequence similarity 120 member A)
- FOXJ3 (forkhead box J3)
- KDELR2 (KDEL endoplasmic reticulum protein retention receptor 2)
- MAP7 (microtubule associated protein 7)
- MTHFD2 (methylenetetrahydrofolate dehydrogenase (NADP+ dependent) 2, methenyltetrahydrofolate cyclohydrolase)
- NGRN (neugrin, neurite outgrowth associated)
- NOP14-AS1 (NOP14 antisense RNA 1)
- OXA1L (OXA1L mitochondrial inner membrane insertase)
- PNLIPRP2 (pancreatic lipase related protein 2 (gene/pseudogene))
- PSMC6 (proteasome 26S subunit, ATPase 6)
- PTPN6 (protein tyrosine phosphatase non-receptor type 6)
- PUM2 (pumilio RNA binding family member 2)
- PVRIG (PVR related immunoglobulin domain containing)
- RARB (retinoic acid receptor beta)
- SIRT5 (sirtuin 5)
- SLC27A3 (solute carrier family 27 member 3)
- SPSB3 (splA/ryanodine receptor domain and SOCS box containing 3)
- UTP25 (UTP25 small subunit processome component)
- WDR26 (WD repeat domain 26)
- YME1L1 (YME1 like 1 ATPase)
- ZSCAN2 (zinc finger and SCAN domain containing 2)
